# BB-21-XL84_0.1uM

Organism: Homo sapiens
Source: Harmonizome dataset NIBR DRUG-seq U2OS MoA Box Gene Expression Profiles
Set type: drug perturbation
Association: gene-drug perturbation associations by differential expression of gene following drug perturbation
Measurement: gene expression by RNA-seq

Dose=0.1uM, KB-130015, Antithyroid Drugs targeting CHRM2, THRA (Novartis, 9872203)

Increased expression (60):
GPX4 TRAP1 RPLP2 UBC LGALS1 SELENOW PRDX1 COX8A OLFML3 THOC6 BLVRB RPS15 TBCB RPL37A MVP NDUFA3 NDUFB10 ATP10A PAFAH1B3 WDR46 PHPT1 EIF5AL1 LGALS3BP FSD1L LZTS2
SMARCD2 FAU FLYWCH2 NHP2 COX5B SNX8 GUK1 ZNRD2 TIMM17B EDF1 FUOM SSNA1 AURKAIP1 TIMP1 EIF3G MAP7D1 PTOV1 HMGA1 MYL6 SNRPB ELOVL1 TMEM109 C12orf57 NDUFS7 HSD17B11
MICALL1 POLR2L PSMB6 METRN GET3 RPS5 GADD45GIP1 NDUFA11 CAVIN1 POU2AF1

Decreased expression (25):
ALDH9A1, EEF1A1, KNOP1, RPL3, ACTG1, REEP4, CALM2, TARDBP, FSTL1, POLR1D, EIF1, CEP76, LRFN3, TMSB4X, EIF2AK1, CBR1, COTL1, CMTM8, KMT2B, ESCO2, S100A10, ECI2, CCBE1, EIF4G2, TK2

Link: https://pubchem.ncbi.nlm.nih.gov/compound/9872203
